Organism: Homo sapiens
Source: Enrichr library LINCS L1000 Chem Pert
Set type: genes differentially expressed after treatment with a drug or compound
Resource: https://clue.io/

Up-regulated or higher (44):
ABHD2 ADH5 BIRC2 BNC2 C5 CAPN10 CAPZA2 CBLL1 CD44 CLEC16A CORIN EDA EPS15 FRMPD1 GMFB IGHM JUN NOTCH1 NPEPL1 PLSCR2 PLXNB1 PODXL POP5 PPFIBP1 PRX
RBMX REEP4 RFPL2 RFX1 RNASEH2A RPA1 RPL31 RREB1 SLC29A1 SLC30A10 SLC38A7 SOD2 SOX11 SPINK2 SPPL2B SQLE SRGN TLCD3A TRIM13

Down-regulated or lower (26):
- AURKA (aurora kinase A)
- CA4 (carbonic anhydrase 4)
- AGFG2 (ArfGAP with FG repeats 2)
- LINC01565 (long independently transcribed non-coding RNA 1565)
- ZNF787 (zinc finger protein 787)
- ZNHIT6 (zinc finger HIT-type containing 6)
- HDAC6 (histone deacetylase 6)
- FAM149B1 (family with sequence similarity 149 member B1)
- ZNHIT3 (zinc finger HIT-type containing 3)
- ZNF821 (zinc finger protein 821)
- CEP85 (centrosomal protein 85)
- JADE2 (jade family PHD finger 2)
- ARL2BP (ARF like GTPase 2 binding protein)
- DDX31 (DEAD-box helicase 31)
- SMNDC1 (survival motor neuron domain containing 1)
- HLA-DRA (major histocompatibility complex, class II, DR alpha)
- FASTKD5 (FASTK mitochondrial RNA regulator 5)
- ZNF83 (zinc finger protein 83)
- ZNF79 (zinc finger protein 79)
- MTCL1 (microtubule crosslinking factor 1)
- DDX19A (DEAD-box helicase 19A)
- RAC2 (Rac family small GTPase 2)
- LPGAT1 (lysophosphatidylglycerol acyltransferase 1)
- ATP2B1 (ATPase plasma membrane Ca2+ transporting 1)
- NPRL2 (NPR2 like, GATOR1 complex subunit)
- LDAH (lipid droplet associated hydrolase)

Set: CPC006 HT29 6H-l-690,488-10.0
